# CPC005 A375 6H-rho-kinase inhibitor ii-10.0

Organism: Homo sapiens
Source: Enrichr library LINCS L1000 Chem Pert
Set type: genes differentially expressed after treatment with a drug or compound
Resource: https://clue.io/

Up-regulated or higher (68):
AARS1 ABI2 ACAA2 AFF1 AHCYL2 ALDH3A1 ANGPT2 ARID4B ASRGL1 ATP2B2 BBIP1 BTF3P11 CDK10 CHAC1 COPS7B COPS8 COPZ1 DDX19A DNMT1 ECEL1 EDA2R EI24 EXOSC4 FSD1 GRK6
HDC IDUA IFT22 IPO7 ITGB1BP1 KRT5 MAP2K2 MLEC NCR3 NEU2 NPDC1 NPEPL1 NQO2 PHKA1 PKLR PLXNA1 PPP1R14B PSG3 PTPRC RFPL2 RFX1 RGS5 RIMS2 RPA1 RPL18
RREB1 SERPINB13 SFRP1 SLC22A1 SPINK2 SSTR3 TBC1D1 TCP11L1 TM9SF1 TXNRD1 WASHC3 WNT7A WSB2 XPNPEP2 ZNF148 ZNF787 ZNHIT3 ZNHIT6

Down-regulated or lower (29):
- ADRA1A (adrenoceptor alpha 1A)
- AKR1C1 (aldo-keto reductase family 1 member C1)
- AOAH (acyloxyacyl hydrolase)
- APEH (acylaminoacyl-peptide hydrolase)
- ARHGAP28 (Rho GTPase activating protein 28)
- ARTN (artemin)
- ASAP3 (ArfGAP with SH3 domain, ankyrin repeat and PH domain 3)
- ATXN7L1 (ataxin 7 like 1)
- BAZ2A (bromodomain adjacent to zinc finger domain 2A)
- BRF2 (BRF2 general transcription factor IIIB subunit)
- CCL11 (C-C motif chemokine ligand 11)
- CENPM (centromere protein M)
- CROCC (ciliary rootlet coiled-coil, rootletin)
- CTRB2 (chymotrypsinogen B2)
- DEXI (Dexi homolog)
- GUCY1B1 (guanylate cyclase 1 soluble subunit beta 1)
- IL16 (interleukin 16)
- ILK (integrin linked kinase)
- ITGB3 (integrin subunit beta 3)
- LINC00574 (long independently transcribed non-coding RNA 574)
- MTERF3 (mitochondrial transcription termination factor 3)
- NPBWR2 (neuropeptides B and W receptor 2)
- NR2F6 (nuclear receptor subfamily 2 group F member 6)
- PMP22 (peripheral myelin protein 22)
- PMPCA (peptidase, mitochondrial processing subunit alpha)
- PNLIPRP2 (pancreatic lipase related protein 2 (gene/pseudogene))
- RARB (retinoic acid receptor beta)
- ST3GAL6 (ST3 beta-galactoside alpha-2,3-sialyltransferase 6)
- UBE3C (ubiquitin protein ligase E3C)
